Gene set: GSE173873_4_v_6_stra8_mouse
Species: Mus musculus (genes given as human orthologs)
Database: Harmonizome dataset RummaGEO Gene Perturbation Signatures
Description: ra replicate wt germ cell culture vs ntc 0hr replicate stra8 ko 0h germ cell culture (RummaGEO, )
Study: GSE173873
Link: https://rummageo.com/term-search?q=GSE173873
Set type: gene perturbation
Association: gene-gene perturbation associations by differential expression of genes across RNA-seq samples from NCBI GEO
Measurement: gene expression by RNA-seq

Increased expression (229):
ABLIM1, ADA, ADAM33, ADAMTS17, ADAMTS9, ADGRL2, ADRA2A, AFAP1L2, AGRN, AKT2, ALDH1A3, AMZ1, ANP32A, ARHGEF18, ARHGEF25, ARID2, ARRB1, ATOH8, B4GALT1, B4GALT3, B4GAT1, BAHCC1, BATF, BCL6, BCL9L,
BHLHE41, BICRA, BMAL1, BNC1, BOC, BRME1, C14orf132, C1orf226, C1QL1, C1QL3, CABS1, CACHD1, CACNA1E, CASP3, CBLN2, CD274, CD3G, CD82, CDC42EP4, CDH5, CHRD, CHTF8, CLEC14A, CLEC1A, CMKLR1,
CNTNAP1, COCH, COL1A1, COL6A2, COXFA4L2, CRACD, CTBP2, CXCR5, DDIT4, DDR1, EGLN3, ELOA, ENC1, EPAS1, EPHB1, ERICH3, ESR1, ESR2, FAF2, FAM13C, FAM43A, FAM43B, FBXL12, FBXO32, FBXO41,
FGD5, FGF6, FLOT1, FOXI3, FOXO3, FRY, FUT1, FZD2, G0S2, GAD1, GJB2, GJB6, GNAS, GPC3, GPR88, GSX2, HDAC7, HELZ, HK1, HK2, ID3, IGDCC4, IL20RA, IL27RA, IRF2BP1,
IRF2BP2, IRS2, IRX1, JAKMIP1, JARID2, KBTBD13, KDM4A, KIF13A, KIRREL3, KLF2, KLF7, KMT2D, LDOC1, LENG8, LPCAT1, LRATD1, LRIG1, MAB21L2, MC5R, MEGF6, MISP3, MUCL3, MYPOP, NAV1, NCAPD2,
NCKAP1, NEUROG3, NEXN, NOS1AP, NPAS2, NRBP2, NSG1, NSUN7, NTN4, OCLN, OSBPL1A, OTULINL, PABPC4L, PCNX2, PGGHG, PHF21A, PHYH, PIF1, PLCL1, PNPO, POU3F3, PRDM1, PRMT2IP, PROSER3, PRR15L,
PRR36, PSMD7, PTCH1, PTPN13, PYGB, RASL11A, RASL12, RBM47, RBPJL, RCN3, RET, RIN2, RNF122, RSPO2, RTL6, SAMHD1, SAP30L, SCML4, SCN4B, SEC16A, SEMA6D, SEPTIN6, SERF2, SETD3, SFRP2,
SGSM1, SH2D4A, SH3BP4, SKIDA1, SLC18A3, SLC25A10, SLC2A12, SLC2A3, SLC36A2, SLC9A4, SNPH, SOCS3, SOS2, SOX11, SPRYD3, SSBP3, SSTR1, STAT3, STUM, STX5, SYK, SYT6, TACR1, TBC1D30, TENM4,
TFEB, THPO, TJP2, TMEM255A, TNFSF12, TPO, TRERF1, TRIB3, TRIO, TRPC7, TSHZ2, TSPAN5, TTC34, TUNAR, TXNIP, UBAP1L, UBE2QL1, USF1, USP44, VGLL4, VWA2, WFIKKN2, WNK4, WNT5B, YBX3,
ZFP36L1, ZHX2, ZNF366, ZNF654

Decreased expression (267):
ACACA, ACP5, ACSM3, ADGRA2, ADRA1B, ADRA2B, AGFG1, AGO3, AGPAT3, AGPS, AIFM2, AKAP12, ANKRD13C, ANKRD23, ANKRD28, ANKRD39, AREG, ARF4, ARHGEF10, ARMCX4, ARNT2, ASH1L, ATP6V1C2, ATP6V1H, ATXN2,
BCHE, BLVRB, BRAP, BTBD10, C17orf78, C18orf54, CACNA1G, CANT1, CARHSP1, CCDC88B, CCNC, CCNJL, CDK6, CDX1, CFAP92, CFL2, CHD5, CHGA, CHPT1, CHST15, CHUK, CLIC6, CLK4, CLN8, CPLANE2,
CPM, CRK, CRKL, CSRNP2, CTDSPL2, CUL1, CUL5, CYP26A1, CYP26C1, DCUN1D1, DDHD1, DDHD2, DENND10, DHX58, DMD, DMXL1, DOK4, DUSP14, DZIP1L, ELAVL3, ELMOD1, ENPP4, EPOR, ERAP1, ERRFI1,
ESCO1, ESYT3, ETNK2, ETV3, EXOC6, EZR, FAM171A1, FBXL3, FBXO34, FFAR2, FGFR2, FGFR4, FITM2, FLVCR1, FNDC5, FSIP1, GADD45B, GFRA3, GLI3, GLIS2, GOT1, GPKOW, GPR157, GPR50, GRAMD1C,
HCCS, HECTD2, HELLS, HOMER3, HOXB13, INTS3, IQGAP3, IRAG2, IRAK2, ITCH, JAK2, KCNG1, KCTD11, L1CAM, LARP6, LATS1, LGI3, LIM2, LIMA1, LRRC58, LRRC9, M1AP, MAB21L3, MAK, MAP3K13,
MAP3K2, MAP4K4, MAT2A, MIEF1, MIER3, MOB1A, MOB1B, MRAS, MSI1, MTMR2, MTOR, MYEF2, MYSM1, NCAPG2, NCOA4, NETO2, NGF, NIPA2, NMT2, NPC1, NPL, NPR1, NR6A1, NRIP3, NRSN1,
NSD1, ODAD3, OSBPL5, PACC1, PALLD, PANK3, PBX2, PFKFB4, PHACTR1, PHAF1, PICALM, PLAT, PLPBP, PMEPA1, POGK, PPP1R2, PPP4R3B, PRKAA1, PSD3, PTAR1, PTF1A, PTPMT1, PWWP3B, PYURF, RAB11FIP4,
RAP1GAP2, RARB, RBKS, RBM7, RBP1, RC3H2, REC8, RECK, RELCH, RGL3, RNF11, RNF2, ROM1, RPS6KA4, SACK1F, SETDB2, SGPL1, SH3D19, SHISA5, SIRT1, SKIL, SLC12A2, SLC12A7, SLC20A1, SLC36A4,
SLC46A2, SLC49A4, SLC4A3, SLC6A14, SLC7A2, SLF2, SLX1A, SMARCA5, SNCAIP, SP3, SPACA6, SPATA31F1, SPDL1, SPTBN4, SPTY2D1, SRCIN1, STARD7, STEAP1, STK33, STRA8, STRN, STXBP3, SUZ12, SYCP3, SYNE3,
TAF13, TAF2, TAOK1, TATDN2, TBC1D1, TCERG1L, TEF, TEX11, TEX30, THEMIS2, TLCD3A, TLE5, TLE6, TMEM18, TMOD3, TMPRSS6, TMTC3, TOGARAM1, TPH1, TRA2A, TRAPPC2, TSPAN9, TUBGCP5, UACA, UBA6,
UBE3C, USP24, USP47, VSIR, WDR26, WDR44, WDR91, WNT7B, YY2, ZBTB33, ZBTB41, ZDHHC13, ZNF148, ZNF410, ZNF518A, ZNF770, ZNF791
